Organism: Mus musculus (genes given as human orthologs)
Source: ChEA3 benchmark signatures
Content: genes that go up after a single transcription factor is knocked out, knocked down or overexpressed (GEO study)

Genes (270):
ACTA2, ACTB, ACTG1, ADAM9, AKR1A1, ANAPC10, ANXA1, ANXA2, ANXA3, ANXA5, APOE, ARPC1B, ARPC2, ASAH1, ATP5MC3, ATP6AP1, ATP6AP2, ATP6V0C, ATP6V0D1, ATP6V1C1, ATP6V1G1, AVPI1, B2M, BASP1, BCAP31,
BGN, BST2, BTG1, CALD1, CALM1, CALM2, CAPN2, CAV1, CCL2, CCL3, CCL7, CCN2, CCND1, CCND2, CD14, CD44, CD81, CDH11, CDIPT, CDKN1A, CEBPB, CKAP2, CKB, CLIC1, CLTC,
COL1A2, COL5A2, COX4I1, CPE, CRABP1, CST3, CSTB, CTNNAL1, CTSB, CTSD, CTSL, CTSS, CTSZ, CXCL1, CXCL2, DCN, DDX3X, DDX5, DEGS1, DPPA2, DUSP4, DYNLT3, EEF1B2, EGR1, EIF2S2,
EIF3G, EIF5, EMP1, ERO1A, ESD, F2R, F3, FABP5, FAT1, FBLN2, FBXO15, FLRT2, FN1, FNTA, FOS, FSTL1, FTH1, FYRD1, G3BP2, GABARAP, GADD45A, GBA1, GNG10, GNG11, GNL3,
GNS, GPX1, GPX8, GRN, GSN, GSTO1, GSTP1, GVINP1, H2BC4, HEXA, HMGA2, HMGN5, HNRNPH1, HSP90AA1, HSPB1, HTRA1, ID3, IER3, IFI27, IFI35, IFIT1, IFIT3, IFITM3, IFRD1, IGFBP7,
IL1B, IL6, INHBA, IRGM, ISG15, ITM2B, ITM2C, ITPRIPL2, KLF2, LAMP1, LAMP2, LAPTM4A, LAPTM4B, LEFTY1, LGALS1, LGALS3, LHFPL6, LILRB4, LOX, LRPAP1, LSM7, MAT2A, MIR17HG, MMP13, MMP3,
MPEG1, MREG, MSN, MTPN, MYADM, MYH9, MYL11, NOCT, NOP56, NOP58, NPC2, NPTN, NUDT4, OAF, P4HB, PARP12, PARP9, PGRMC1, PHLDA1, PHLDB2, PICALM, PIN1, PLIN2, PLS3, POSTN,
PRDX5, PRNP, PRR13, PRSS23, PSAP, PSMC2, PSMC3, PSMC4, PSMC5, PSMD6, PSME2, PTGR1, PTGS2, PTP4A2, RAB18, RARS1, RBM34, RHOQ, RNASE4, RNF149, RPL13, RPL23, RPL32, RPL35, RPL7A,
RPL9, RPLP0, RPLP1, RPLP2, RPN1, RPS2, RPS24, RPS4X, RPS5, RTN4, RTP4, S100A10, S100A11, S100A13, S100A4, S100A6, SAA3P, SARAF, SAT1, SDC4, SDCBP, SEC16A, SELENOS, SERINC1, SERPINB2,
SERPINE1, SERPINE2, SHISA5, SIN3B, SLC25A4, SNHG1, SNX3, SNX5, SPARC, SPP1, SPTAN1, SQSTM1, SRGN, SRSF5, TAF13, TAGLN, TAX1BP3, TEAD1, TEX10, TFAP2C, TFPI2, THBS1, TIMP1, TIMP2, TMED2,
TMEM131, TMSB4X, TNC, TPM4, TPP1, TRIM25, TUBA1B, TUSC3, TXNDC9, UBC, UBXN1, USP18, VGLL3, VIM, VMP1, VPS26A, WSB1, WTAP, XAF1, YWHAG

Experiment: FOXD3 KO MOUSE GSE58960 CREEDSID GENE 1417 UP
